Gene list: LJP008 A549 24H-CX-5461-0.04
Species: Homo sapiens
Database: Enrichr library LINCS L1000 Chem Pert
Set type: genes differentially expressed after treatment with a drug or compound
Resource: https://clue.io/

Up-regulated or higher (6):
CDC20, DDB2, CDKN1A, CYP3A5, SRGN, PSMB8

Down-regulated or lower (7):
- CXCL14 (C-X-C motif chemokine ligand 14)
- NEFH (neurofilament heavy chain)
- FBLN1 (fibulin 1)
- TRH (thyrotropin releasing hormone)
- MAPK13 (mitogen-activated protein kinase 13)
- CDH3 (cadherin 3)
- TNC (tenascin C)
